Compound: diphenylpyraline
Species: Homo sapiens
Database: DSigDB
Evidence: expression signature from Connectivity Map microarrays

Down in PC3 cells (25):
- ACTB (actin beta)
- CTSZ (cathepsin Z)
- EIF5A (eukaryotic translation initiation factor 5A)
- ENO1 (enolase 1)
- EXOC5 (exocyst complex component 5)
- F2RL1 (F2R like trypsin receptor 1)
- FH (fumarate hydratase)
- FHL1 (four and a half LIM domains 1)
- IL13RA1 (interleukin 13 receptor subunit alpha 1)
- ITGB4 (integrin subunit beta 4)
- LAMP1 (lysosome associated membrane protein 1)
- MAT2A (methionine adenosyltransferase 2A)
- MET (MET proto-oncogene, receptor tyrosine kinase)
- PLEC (plectin)
- PRNP (prion protein (Kanno blood group))
- PSAT1 (phosphoserine aminotransferase 1)
- PSEN1 (presenilin 1)
- RBBP4 (RB binding protein 4, chromatin remodeling factor)
- RRM1 (ribonucleotide reductase catalytic subunit M1)
- SKAP2 (src kinase associated phosphoprotein 2)
- STIP1 (stress induced phosphoprotein 1)
- TMED2 (transmembrane p24 trafficking protein 2)
- WDR1 (WD repeat domain 1)
- YWHAE (tyrosine 3-monooxygenase/tryptophan 5-monooxygenase activation protein epsilon)
- YWHAZ (tyrosine 3-monooxygenase/tryptophan 5-monooxygenase activation protein zeta)

Up in PC3 cells (1):
LINC00273
